Gene list: CRCGN014_HEPG2_24H:C18
Species: Homo sapiens
Database: Harmonizome dataset Carcinogenome Chemical Perturbation Carcinogenicity Signatures
Description: 3-(p-chlorophenyl)-1,1-di?methyl?urea 39.4 um perturbation at 24 h in HEPG2 (Carcinogenome)
Set type: small molecule perturbation
Association: gene-small molecule perturbation associations by differential expression of gene following small molecule perturbation
Measurement: gene expression by L1000 assay

Increased expression (16):
MOK, C2CD2, MLLT11, UBQLN2, NFATC4, CLPX, HERC6, CXCL2, MINDY1, CCNF, GPER1, NOL3, CORO1A, XPNPEP1, NOSIP, STXBP2

Decreased expression (8):
TLR4, LAP3, IARS2, OXA1L, SLC7A5, LDHD, DNAJB6, CCNB2
